Organism: Homo sapiens
Source: Harmonizome dataset Tahoe Therapeutics Tahoe 100M Perturbation Atlas
Set type: drug perturbation
Association: gene-drug perturbation associations by differential expression of gene following drug perturbation
Measurement: gene expression by RNA-seq

Increased expression (100):
- SCD (stearoyl-CoA desaturase)
- HSP90AA1 (heat shock protein 90 alpha family class A member 1)
- HSP90AB1 (heat shock protein 90 alpha family class B member 1)
- YAP1 (Yes1 associated transcriptional regulator)
- HMGA2 (high mobility group AT-hook 2)
- ERO1A (endoplasmic reticulum oxidoreductase 1 alpha)
- HSP90B1 (heat shock protein 90 beta family member 1)
- FTL (ferritin light chain)
- MBD5 (methyl-CpG binding domain protein 5)
- INTS6 (integrator complex subunit 6)
- ERC1 (ELKS/RAB6-interacting/CAST family member 1)
- EEF2 (eukaryotic translation elongation factor 2)
- ZNF638 (zinc finger protein 638)
- AGAP1 (ArfGAP with GTPase domain, ankyrin repeat and PH domain 1)
- ZSWIM6 (zinc finger SWIM-type containing 6)
- TMSB10 (thymosin beta 10)
- WWOX (WW domain containing oxidoreductase)
- RRM2 (ribonucleotide reductase regulatory subunit M2)
- ASPH (aspartate beta-hydroxylase)
- PRELID2 (PRELI domain containing 2)
- CTNNA1 (catenin alpha 1)
- TAS2R14 (taste 2 receptor member 14)
- MYO1D (myosin ID)
- EIF4A2 (eukaryotic translation initiation factor 4A2)
- KDM2A (lysine demethylase 2A)
- NHSL1 (NHS like 1)
- BABAM2 (BRISC and BRCA1 A complex member 2)
- PITPNC1 (phosphatidylinositol transfer protein cytoplasmic 1)
- RNF213 (ring finger protein 213)
- RPL35A (ribosomal protein L35a)
- SPATS2 (spermatogenesis associated serine rich 2)
- TBC1D5 (TBC1 domain family member 5)
- TAF15 (TATA-box binding protein associated factor 15)
- MACF1 (microtubule actin crosslinking factor 1)
- P4HA1 (prolyl 4-hydroxylase subunit alpha 1)
- LRRC23 (leucine rich repeat containing 23)
- PRKCE (protein kinase C epsilon)
- DENND5A (DENN domain containing 5A)
- KDM4C (lysine demethylase 4C)
- RERE (arginine-glutamic acid dipeptide repeats)
- PHF21A (PHD finger protein 21A)
- HERC4 (HECT and RLD domain containing E3 ubiquitin protein ligase 4)
- EXOC4 (exocyst complex component 4)
- LRMDA (leucine rich melanocyte differentiation associated)
- SLC2A3 (solute carrier family 2 member 3)
- H1-0 (H1.0 linker histone)
- CUBN (cubilin)
- AHNAK (AHNAK nucleoprotein)
- LPP (LIM domain containing preferred translocation partner in lipoma)
- HSPA9 (heat shock protein family A (Hsp70) member 9)
- ARL15 (ARF like GTPase 15)
- SMYD3 (SET and MYND domain containing 3)
- R3HDM2 (R3H domain containing 2)
- SPTBN1 (spectrin beta, non-erythrocytic 1)
- TPM3 (tropomyosin 3)
- LOC112694756 (uncharaterized LOC112694756)
- WNK1 (WNK lysine deficient protein kinase 1)
- P4HB (prolyl 4-hydroxylase subunit beta)
- HSPH1 (heat shock protein family H (Hsp110) member 1)
- FAM168A (family with sequence similarity 168 member A)
- PCDH7 (protocadherin 7)
- CPOX (coproporphyrinogen oxidase)
- IGF2BP3 (insulin like growth factor 2 mRNA binding protein 3)
- DYNC1H1 (dynein cytoplasmic 1 heavy chain 1)
- NEBL (nebulette)
- SERTAD2 (SERTA domain containing 2)
- ANKS1B (ankyrin repeat and sterile alpha motif domain containing 1B)
- HIVEP2 (HIVEP zinc finger 2)
- IMMP2L (inner mitochondrial membrane peptidase subunit 2)
- SFTPA2 (surfactant protein A2)
- NUFIP2 (nuclear FMR1 interacting protein 2)
- TNRC18 (trinucleotide repeat containing 18)
- STIP1 (stress induced phosphoprotein 1)
- MAML3 (mastermind like transcriptional coactivator 3)
- MGAT4C (MGAT4 family member C)
- RPLP1 (ribosomal protein lateral stalk subunit P1)
- RPL23 (ribosomal protein L23)
- ZNF292 (zinc finger protein 292)
- FLNA (filamin A)
- RPS29 (ribosomal protein S29)
- TNRC6B (trinucleotide repeat containing adaptor 6B)
- HELZ (helicase with zinc finger)
- DIP2B (DIP2 acetate--CoA ligase B (putative))
- KMT2E (lysine methyltransferase 2E (inactive))
- YEATS2 (YEATS domain containing 2)
- ENO1 (enolase 1)
- SEMA3C (semaphorin 3C)
- HSPD1 (heat shock protein family D (Hsp60) member 1)
- PKM (pyruvate kinase M1/2)
- BRD2 (bromodomain containing 2)
- MTCL1 (microtubule crosslinking factor 1)
- ATRX (ATRX chromatin remodeler)
- FBXO11 (F-box protein 11)
- ANK2 (ankyrin 2)
- KTN1 (kinectin 1)
- JMJD1C (jumonji domain containing 1C)
- LUC7L3 (LUC7 like 3 pre-mRNA splicing factor)
- RPLP2 (ribosomal protein lateral stalk subunit P2)
- CAMKMT (calmodulin-lysine N-methyltransferase)
- TPI1 (triosephosphate isomerase 1)

Decreased expression (100):
- SEMA3A (semaphorin 3A)
- SMURF2 (SMAD specific E3 ubiquitin protein ligase 2)
- SLC38A2 (solute carrier family 38 member 2)
- CELF2 (CUGBP Elav-like family member 2)
- STARD4 (StAR related lipid transfer domain containing 4)
- ZNF804A (zinc finger protein 804A)
- MMP12 (matrix metallopeptidase 12)
- MDM2 (MDM2 proto-oncogene)
- TMEM41B (transmembrane protein 41B)
- BIRC3 (baculoviral IAP repeat containing 3)
- YBX3 (Y-box binding protein 3)
- DCBLD2 (discoidin, CUB and LCCL domain containing 2)
- EDARADD (EDAR associated via death domain)
- PABPC1 (poly(A) binding protein cytoplasmic 1)
- ERBB4 (erb-b2 receptor tyrosine kinase 4)
- NCEH1 (neutral cholesterol ester hydrolase 1)
- ECT2 (epithelial cell transforming 2)
- LMO7 (LIM domain 7)
- ADGRG6 (adhesion G protein-coupled receptor G6)
- NEK7 (NIMA related kinase 7)
- DLC1 (DLC1 Rho GTPase activating protein)
- RASAL2 (RAS protein activator like 2)
- CDK17 (cyclin dependent kinase 17)
- PDE4D (phosphodiesterase 4D)
- DPYD (dihydropyrimidine dehydrogenase)
- WDR43 (WD repeat domain 43)
- BIRC2 (baculoviral IAP repeat containing 2)
- CARD16 (caspase recruitment domain family member 16)
- ATP5F1B (ATP synthase F1 subunit beta)
- EGLN1 (egl-9 family hypoxia inducible factor 1)
- SRGAP1 (SLIT-ROBO Rho GTPase activating protein 1)
- NFAT5 (nuclear factor of activated T cells 5)
- NPM1 (nucleophosmin 1)
- ERRFI1 (ERBB receptor feedback inhibitor 1)
- PLK2 (polo like kinase 2)
- NLGN1 (neuroligin 1)
- LOC102724023 (glutamine amidotransferase class 1 domain containing 3B)
- OXR1 (oxidation resistance 1)
- ARL5B (ARF like GTPase 5B)
- CXADR (CXADR cell adhesion molecule)
- TMEM131 (transmembrane protein 131)
- TM4SF1 (transmembrane 4 L six family member 1)
- RTN4 (reticulon 4)
- PUM2 (pumilio RNA binding family member 2)
- CLDN1 (claudin 1)
- NAP1L1 (nucleosome assembly protein 1 like 1)
- TEAD1 (TEA domain transcription factor 1)
- MYL12B (myosin light chain 12B)
- ITGA2 (integrin subunit alpha 2)
- PDGFC (platelet derived growth factor C)
- ARL6IP1 (ARL6 interacting reticulophagy regulator 1)
- KLF6 (KLF transcription factor 6)
- SYT1 (synaptotagmin 1)
- CHD1 (chromodomain helicase DNA binding protein 1)
- SMC4 (structural maintenance of chromosomes 4)
- CENPF (centromere protein F)
- ANKRD28 (ankyrin repeat domain 28)
- CALM2 (calmodulin 2)
- TOP2A (DNA topoisomerase II alpha)
- DHX36 (DEAH-box helicase 36)
- TNFRSF10B (TNF receptor superfamily member 10b)
- YBX1 (Y-box binding protein 1)
- CDK6 (cyclin dependent kinase 6)
- DIAPH3 (diaphanous related formin 3)
- GASK1B (golgi associated kinase 1B)
- PPP2R2A (protein phosphatase 2 regulatory subunit Balpha)
- RAD21 (RAD21 cohesin complex component)
- DDB2 (damage specific DNA binding protein 2)
- DDX5 (DEAD-box helicase 5)
- SLC7A11 (solute carrier family 7 member 11)
- AK1 (adenylate kinase 1)
- ITGBL1 (integrin subunit beta like 1)
- AP3S1 (adaptor related protein complex 3 subunit sigma 1)
- CENPE (centromere protein E)
- RPLP0 (ribosomal protein lateral stalk subunit P0)
- CALD1 (caldesmon 1)
- CCNL1 (cyclin L1)
- LRPPRC (leucine rich pentatricopeptide repeat containing)
- THOC2 (THO complex subunit 2)
- PRKDC (protein kinase, DNA-activated, catalytic subunit)
- GNAI1 (G protein subunit alpha i1)
- PHLDA1 (pleckstrin homology like domain family A member 1)
- GARS1 (glycyl-tRNA synthetase 1)
- PSME4 (proteasome activator subunit 4)
- CCNG1 (cyclin G1)
- ZNF217 (zinc finger protein 217)
- PTBP3 (polypyrimidine tract binding protein 3)
- CSNK1A1 (casein kinase 1 alpha 1)
- TUBA1B (tubulin alpha 1b)
- SLC38A1 (solute carrier family 38 member 1)
- ZFP91 (ZFP91 zinc finger protein, atypical E3 ubiquitin ligase)
- TBL1XR1 (TBL1X/Y related 1)
- CSE1L (chromosome segregation 1 like)
- CCT8 (chaperonin containing TCP1 subunit 8)
- BRAF (B-Raf proto-oncogene, serine/threonine kinase)
- CMSS1 (cms1 ribosomal small subunit homolog)
- RAB1A (RAB1A, member RAS oncogene family)
- BRWD1 (bromodomain and WD repeat domain containing 1)
- NDC80 (NDC80 kinetochore complex component)
- GJA1 (gap junction protein alpha 1)

Gene list: Amsacrine_A-427
Amsacrine perturbation in A-427 cell line (Tahoe Therapeutics)
